Organism: Homo sapiens
Source: Enrichr library LINCS L1000 Chem Pert
Set type: genes differentially expressed after treatment with a drug or compound
Resource: https://clue.io/

Up-regulated or higher (115):
- ABCA3 (ATP binding cassette subfamily A member 3)
- ACAT2 (acetyl-CoA acetyltransferase 2)
- ACOX1 (acyl-CoA oxidase 1)
- ADAMTS7 (ADAM metallopeptidase with thrombospondin type 1 motif 7)
- ADAMTS8 (ADAM metallopeptidase with thrombospondin type 1 motif 8)
- ADCK2 (aarF domain containing kinase 2)
- ADIPOR1 (adiponectin receptor 1)
- AK2 (adenylate kinase 2)
- AKAP9 (A-kinase anchoring protein 9)
- AKR1C2 (aldo-keto reductase family 1 member C2)
- AKT1 (AKT serine/threonine kinase 1)
- ALDH7A1 (aldehyde dehydrogenase 7 family member A1)
- ANGEL2 (angel homolog 2)
- ANKRD26 (ankyrin repeat domain 26)
- APAF1 (apoptotic peptidase activating factor 1)
- APEH (acylaminoacyl-peptide hydrolase)
- APOOL (apolipoprotein O like)
- ARG2 (arginase 2)
- ARHGAP35 (Rho GTPase activating protein 35)
- ARID1A (AT-rich interaction domain 1A)
- ARL4C (ARF like GTPase 4C)
- ASMTL (acetylserotonin O-methyltransferase like)
- ATF7IP (activating transcription factor 7 interacting protein)
- ATRX (ATRX chromatin remodeler)
- AURKA (aurora kinase A)
- BAP1 (BRCA1 associated deubiquitinase 1)
- C1QA (complement C1q A chain)
- C6orf120 (chromosome 6 open reading frame 120)
- CAMK2B (calcium/calmodulin dependent protein kinase II beta)
- CAP2 (cyclase associated actin cytoskeleton regulatory protein 2)
- CARMIL1 (capping protein regulator and myosin 1 linker 1)
- CASP10 (caspase 10)
- CCDC144A (coiled-coil domain containing 144A)
- CCNA2 (cyclin A2)
- CCND2 (cyclin D2)
- CD1B (CD1b molecule)
- CDKN2D (cyclin dependent kinase inhibitor 2D)
- CLCA2 (chloride channel accessory 2)
- CLN5 (CLN5 lysosomal BMP synthase)
- CLOCK (clock circadian regulator)
- COCH (cochlin)
- COL1A1 (collagen type I alpha 1 chain)
- COPS7B (COP9 signalosome subunit 7B)
- COPS8 (COP9 signalosome subunit 8)
- CPS1 (carbamoyl-phosphate synthase 1)
- CRYGA (crystallin gamma A)
- CRYGB (crystallin gamma B)
- CRYGC (crystallin gamma C)
- CYLD (CYLD lysine 63 deubiquitinase)
- CYP1A2 (cytochrome P450 family 1 subfamily A member 2)
- CYP2A7 (cytochrome P450 family 2 subfamily A member 7)
- DAG1 (dystroglycan 1)
- DBH (dopamine beta-hydroxylase)
- DHRS12 (dehydrogenase/reductase 12)
- DKFZP434A062 (uncharacterized LOC26102)
- DNAH3 (dynein axonemal heavy chain 3)
- DNMT3L (DNA methyltransferase 3 like)
- DR1 (down-regulator of transcription 1)
- EFCAB11 (EF-hand calcium binding domain 11)
- EN1 (engrailed homeobox 1)
- ENDOU (endonuclease, poly(U) specific)
- FBXL12 (F-box and leucine rich repeat protein 12)
- FERMT2 (FERM domain containing kindlin 2)
- FKBP3 (FKBP prolyl isomerase 3)
- GADD45A (growth arrest and DNA damage inducible alpha)
- GAR1 (GAR1 ribonucleoprotein)
- GOLGA1 (golgin A1)
- GOLGA2 (golgin A2)
- GRK6 (G protein-coupled receptor kinase 6)
- GRN (granulin precursor)
- H2AX (H2A.X variant histone)
- HERC6 (HECT and RLD domain containing E3 ubiquitin protein ligase family member 6)
- HMOX2 (heme oxygenase 2)
- HOXB8 (homeobox B8)
- HSPH1 (heat shock protein family H (Hsp110) member 1)
- IDS (iduronate 2-sulfatase)
- IFT74 (intraflagellar transport 74)
- IGHM (immunoglobulin heavy constant mu)
- ISOC1 (isochorismatase domain containing 1)
- ITCH (itchy E3 ubiquitin protein ligase)
- ITGB4 (integrin subunit beta 4)
- KAT2B (lysine acetyltransferase 2B)
- KAT7 (lysine acetyltransferase 7)
- KAZN (kazrin, periplakin interacting protein)
- KHDRBS3 (KH RNA binding domain containing, signal transduction associated 3)
- LOX (lysyl oxidase)
- MAP3K4 (mitogen-activated protein kinase kinase kinase 4)
- MCOLN1 (mucolipin TRP cation channel 1)
- MEAK7 (MTOR associated protein MEAK7)
- MELK (maternal embryonic leucine zipper kinase)
- MIF (macrophage migration inhibitory factor)
- MLLT11 (MLLT11 transcription factor 7 cofactor)
- NABP2 (nucleic acid binding protein 2)
- NPHS1 (NPHS1 adhesion molecule, nephrin)
- NPM1 (nucleophosmin 1)
- NUDCD3 (NudC domain containing 3)
- OAS2 (2'-5'-oligoadenylate synthetase 2)
- PGM1 (phosphoglucomutase 1)
- PLS1 (plastin 1)
- POU3F2 (POU class 3 homeobox 2)
- PPBP (pro-platelet basic protein)
- PRY (PTPN13 like Y-linked)
- RADX (RPA1 related single stranded DNA binding protein, X-linked)
- RETREG2 (reticulophagy regulator family member 2)
- SMARCA4 (SWI/SNF related BAF chromatin remodeling complex subunit ATPase 4)
- SMYD3 (SET and MYND domain containing 3)
- SYNRG (synergin gamma)
- TAF9B (TATA-box binding protein associated factor 9b)
- TCP10L3 (t-complex 10 like 3 (pseudogene))
- TGFB2 (transforming growth factor beta 2)
- TGFBR2 (transforming growth factor beta receptor 2)
- TMEM97 (transmembrane protein 97)
- VCAM1 (vascular cell adhesion molecule 1)
- XIST (X inactive specific transcript)
- ZNF862 (zinc finger protein 862)

Down-regulated or lower (99):
- RUVBL1 (RuvB like AAA ATPase 1)
- PUM2 (pumilio RNA binding family member 2)
- ARHGAP32 (Rho GTPase activating protein 32)
- KNG1 (kininogen 1)
- ACYP2 (acylphosphatase 2)
- ZXDC (ZXD family zinc finger C)
- GNPDA1 (glucosamine-6-phosphate deaminase 1)
- EPHA4 (EPH receptor A4)
- HRC (histidine rich calcium binding protein)
- DNAH17 (dynein axonemal heavy chain 17)
- DHX29 (DExH-box helicase 29)
- ASGR1 (asialoglycoprotein receptor 1)
- MYL9 (myosin light chain 9)
- DNAI2 (dynein axonemal intermediate chain 2)
- KLHDC8A (kelch domain containing 8A)
- CCHCR1 (coiled-coil alpha-helical rod protein 1)
- TUBB6 (tubulin beta 6 class V)
- APBB2 (amyloid beta precursor protein binding family B member 2)
- BAD (BCL2 associated agonist of cell death)
- ZSCAN5A (zinc finger and SCAN domain containing 5A)
- ZSCAN2 (zinc finger and SCAN domain containing 2)
- CAMK2B (calcium/calmodulin dependent protein kinase II beta)
- DDX3X (DEAD-box helicase 3 X-linked)
- PRR15L (proline rich 15 like)
- CCL22 (C-C motif chemokine ligand 22)
- ZNHIT6 (zinc finger HIT-type containing 6)
- DNAJC4 (DnaJ heat shock protein family (Hsp40) member C4)
- STXBP1 (syntaxin binding protein 1)
- RFX5 (regulatory factor X5)
- ATP5MG (ATP synthase membrane subunit g)
- FKBP4 (FKBP prolyl isomerase 4)
- ZNHIT2 (zinc finger HIT-type containing 2)
- NR1H2 (nuclear receptor subfamily 1 group H member 2)
- CGGBP1 (CGG triplet repeat binding protein 1)
- BLZF1 (basic leucine zipper nuclear factor 1)
- ALX3 (ALX homeobox 3)
- KAZALD1 (Kazal type serine peptidase inhibitor domain 1)
- XBP1 (X-box binding protein 1)
- ANXA11 (annexin A11)
- C10orf88 (chromosome 10 open reading frame 88)
- PRAF2 (PRA1 domain family member 2)
- WNT6 (Wnt family member 6)
- AMD1 (adenosylmethionine decarboxylase 1)
- MMP2 (matrix metallopeptidase 2)
- ELF5 (E74 like ETS transcription factor 5)
- CARTPT (CART prepropeptide)
- ZWILCH (zwilch kinetochore protein)
- ZSWIM1 (zinc finger SWIM-type containing 1)
- ENC1 (ectodermal-neural cortex 1)
- NTRK2 (neurotrophic receptor tyrosine kinase 2)
- AIMP2 (aminoacyl tRNA synthetase complex interacting multifunctional protein 2)
- ZNHIT3 (zinc finger HIT-type containing 3)
- H3C8 (H3 clustered histone 8)
- APC2 (APC regulator of Wnt signaling pathway 2)
- RBPMS (RNA binding protein, mRNA processing factor)
- ZSCAN18 (zinc finger and SCAN domain containing 18)
- AASDHPPT (aminoadipate-semialdehyde dehydrogenase-phosphopantetheinyl transferase)
- CAPZB (capping actin protein of muscle Z-line subunit beta)
- TPD52L2 (TPD52 like 2)
- CLPP (caseinolytic mitochondrial matrix peptidase proteolytic subunit)
- ZNF783 (zinc finger protein 783)
- NUSAP1 (nucleolar and spindle associated protein 1)
- PYY (peptide YY)
- BMP7 (bone morphogenetic protein 7)
- DRAM1 (DNA damage regulated autophagy modulator 1)
- APOB (apolipoprotein B)
- LYRM1 (LYR motif containing 1)
- DMAC2L (distal membrane arm assembly component 2 like)
- PGM5 (phosphoglucomutase 5)
- ATF1 (activating transcription factor 1)
- ZNF787 (zinc finger protein 787)
- GNG11 (G protein subunit gamma 11)
- TNPO2 (transportin 2)
- CUL9 (cullin 9)
- DYRK1B (dual specificity tyrosine phosphorylation regulated kinase 1B)
- HNRNPH3 (heterogeneous nuclear ribonucleoprotein H3)
- CASP3 (caspase 3)
- SH3BP5 (SH3 domain binding protein 5)
- ACVR1 (activin A receptor type 1)
- PRR14L (proline rich 14 like)
- IFNA2 (interferon alpha 2)
- GAA (alpha glucosidase)
- IL4R (interleukin 4 receptor)
- ARHGAP25 (Rho GTPase activating protein 25)
- CASP1 (caspase 1)
- ELAVL2 (ELAV like RNA binding protein 2)
- DCLK2 (doublecortin like kinase 2)
- SLF2 (SMC5/6 complex localization factor 2)
- ARL4A (ARF like GTPase 4A)
- ZWINT (ZW10 interacting kinetochore protein)
- ELAVL1 (ELAV like RNA binding protein 1)
- ACTR2 (actin related protein 2)
- ACTR5 (actin related protein 5)
- GGCX (gamma-glutamyl carboxylase)
- JMJD6 (jumonji domain containing 6, arginine demethylase and lysine hydroxylase)
- ADGRE3 (adhesion G protein-coupled receptor E3)
- CRYZ (crystallin zeta)
- ZXDB (zinc finger X-linked duplicated B)
- ZNF79 (zinc finger protein 79)

Gene list: CPC006 MDST8 6H-vorinostat-10.0
